# A-CA-04-2009(H1N1)_36Hour_23935999_GSE47962

Organism: Homo sapiens
Source: Harmonizome dataset GEO Signatures of Differentially Expressed Genes for Viral Infections
Set type: virus perturbation
Association: gene-virus associations by differential expression of gene following viral infection
Measurement: gene expression by microarray

Increased expression (300):
ZNF783, DDX60L, RGP1, IFIT5, GGT6, MX1, RNF43, BCL7B, ERO1A, CXorf38, LOC100287590, PHLPP2, GPKOW, BATF2, UBA6, USP30-AS1, CBFB, IER2, H2BC5, CASP4, CFLAR, PNPT1, STAT1, CD164, ZC3HAV1,
OAS3, ID1, BCL2L13, MYD88, USP41P, SQOR, TRIM21, USP14, TTC38, IFI44L, DHX58, MCL1, HLA-G, BAZ1A, MIS12, LRRC47, NLRC5, NFKB2, SPTLC1, MOCOS, RNF149, DTX3L, ZNF121, TRIB2, CLIC1,
USP18, RBMS2, SLC39A8, OGFOD3, PPA1, TNFRSF10A, PARP8, TXLNG, SOD2, B2M, ELP3, H3-3B, KDM6A, ZNF766, STMN3, TMEM50A, TP53BP2, TMEM128, HK2, ISG20, SPART, TOR1B, BCL2L14, H2AC6, CAPG,
AMBRA1, ZNF234, GBP4, CYP2J2, ZNF426, SLC25A28, LGALS9C, DDX60, H2BC11, MXD1, LIFR-AS1, RBBP6, RNF138, UBE2Z, IL15RA, PSMB9, HESX1, STOML1, ANKIB1, H2BC12, CLDN1, RNF19A, CSRNP1, APOBEC3B, ADAM17,
RELB, EIF2AK2, HRH1, IFITM2, ATL3, TMEM165, C19orf38, DUOXA2, ASB7, B4GALT3, TRMT44, USP42, CRLF3, PPP2R2A, H2BC4, AMOTL2, IFITM4P, C6orf62, IFI6, STAT2, FEZ2, ARL5B, XAF1, TTC32, GGA2,
CDYL, ITSN1, TLR3, PYROXD1, TMEM220, MED10, UNC13D, PTP4A2, UCHL3, HLA-F, CDV3, HOMER1, SLMAP, PSMA5, AFG3L1P, DRAP1, EIF4A1, CUL4B, RIGI, CCDC134, PHLDA2, CLEC2D, KRT14, ZNF721, IKBKE,
IFIT1, APOBEC3G, NFKBIZ, MAPK1IP1L, HS3ST1, SGF29, GPR62, TSPAN31, SHISA5, PSMA6, SLC35B4, NCOA7, RIPK3, GTPBP1, POP7, SNX9, CXCL16, ENTREP3, TYW5, LGMN, DIP2B, GSTO1, GLRX, NHLRC3, RAB43,
EFL1, IFI35, SLC3A2, PLAC8, INTS7, NAT8, ACSL5, CASP10, SNHG7, RHBDD3, GPSM3, GNB1L, ADAM8, FAM120AOS, GABPB1, UBE2L6, BST2, DHX36, EWSR1, JAK2, CHMP6, BIN1, STAT5A, SLC15A3, DCLRE1C,
PSMD11, BTN3A1, KHDC4, USP44, PAOX, ATP6V0A2, RAB8B, MAP3K11, IGHMBP2, CCNK, ZNF250, HSH2D, TWNK, DDX54, PARP3, IRAK4, ARAP2, PKN2, METRNL, MFSD12, RNF217, TMEM41A, ITSN2, VKORC1L1, CEACAM1,
RLIM, DDX52, PLSCR1, LINC03124, HBEGF, CX3CL1, RELL1, SLFN5, FZD8, IFIT3, PROSER1, RAPH1, HLA-E, DUSP5, KHDRBS1, ZNF551, CD47, IFITM3, BRD7, HCP5, PSMA1, SURF4, SAMD9L, RNF169, CD40,
PHF14, UBQLN1, C6orf141, SAMD9, ARMC5, SAP30BP, URB2, PSD4, MED6, RPS6KC1, MBD5, DUOX2, RHBDL2, VEZT, VPS18, DESI1, SCNM1, GBP5, ELMOD3, SMG1, AFF4, CASP5, ZNF284, MCUB, HM13,
RASGRP3, GPT2, MT1JP, EXOC8, ZBTB43, ST7L, ISG15, NBN, RERE, SLC18B1, PDGFRL, H2BC20P, C2CD4C, HDAC7, PEX14, CD68, TMEM150A, RAB12, TRIM14, ADAR, DMTF1, OSBPL11, ABCA11P, LONRF3, ZCCHC2

Decreased expression (300):
LOC730098, CMTM6, HERC1, PCNP, SATB1, HSP90AA4P, SERF2, ABCA13, DCUN1D4, MRE11, NUCB2, KRT10, PPIA, LINC01963, OIP5-AS1, AKR7A2, LPP, PERP, CTSF, NEBL, RASA4, ISCU, HPS1, MPC2, UBL3,
CHTF8, GALNT7, NAA20, BTBD1, DYM, PSD3, TM9SF2, SERTAD4-AS1, COMMD6, GNL1, EPRS1, ATP5PO, NDUFB2, PEPD, ZNF563, PREPL, ARL6IP5, GFPT1, SMAD2, NQO1, G3BP2, TCTN3, LOC100506098, GBP6, TMEM14B,
REEP6, MUL1, LRBA, AK4, SLC30A9, ANAPC4, TFDP2, TGOLN2, HCFC2, RMND5A, TCEAL1, MYO9A, ARFGEF3, LOC100289098, APMAP, VPS41, CYFIP1, FBLN5, EIF4H, ATP5F1E, SLC37A4, TTC33, ACTR10, SPHAR, PLEKHS1,
COPS9, SAMM50, PIBF1, DAZAP2, MAEA, HMGN3, SEL1L3, CYP20A1, PSKH1, ZDBF2, WWOX, NARS1, IARS1, GNA14, CLK4, H3-3A, HIPK2, POLR2B, RGPD5, TSTD1, HACL1, PSMA3-AS1, PECR, PRKRA, UBE2D4,
NDUFB1, VAMP8, MTMR6, MDP1, TSC1, CREBL2, PPP1R3F, ABLIM1, RAP1B, NUDT9, ETFB, SUMF1, ATP5ME, PHYH, STRBP, TAF7, OMA1, AIMP2, MMACHC, UBAC1, ATP8B1, NSMCE1, TRAK2, LAMTOR2, MTPN,
PAN2, NDUFB9, SRP14, RPL23AP82, SOX2-OT, MAP3K3, FXR1, NOA1, ACYP2, MARF1, RALGAPB, CHML, SETD6, MSMB, AAAS, FASTK, NDUFA7, H3C1, KRT10-AS1, VTI1B, BEX3, TOP2B, DCAF6, MSANTD4, ATP1A4,
UBXN2B, NDUFA3, PIN4, PNPLA4, TM7SF2, CANX, MEGF9, LAPTM4A, MTA3, ACP1, CLN5, SRGAP2C, MSH2, ATP2C1, TMEM230, BAALC, DOCK7, PTRHD1, RETREG1, KCMF1, TRPT1, SNX7, ARL2BP, ISCA2, NDUFA1,
TSPAN1, SLC38A6, PPIE, REV3L, TMEM42, PIP, ATR, DCAF12, SLC44A3, TMEM50B, PRKAR1A, AKR1C1, SERINC3, AKR7A3, GSTP1, ARMC10, GID8, THAP1, FAM114A1, BCAP31, ZC3H6, TRIT1, AKR7A2P1, MORF4L1, HSPBAP1,
GOLM2, TMEM183A, RPS8, JAGN1, DDX6, RNFT1, NDUFS5, ATP9B, HIBADH, ANAPC16, SKP1, ATRAID, CCDC28A, EGFR, TP53TG1, EIF4EBP2, SNRNP25, AGPS, GABARAPL2, REXO2, MKKS, SERF1A, NBEA, ATP5F1B, ZNF271P,
WASHC5, WASHC3, CRNDE, CHADL, MRPS9, NEU1, LITAF, ZNF671, NUPR2, VKORC1, BTBD7, FGGY, SLC49A4, PTPRT, PIGV, TRAPPC8, UBE4B, USP9X, MRI1, PDZD11, KIDINS220, KIF1C, MSH6, SLC25A51, EDA,
CDK5RAP2, PTPRN2, SBNO1, ARHGDIB, POC1B, HADHB, KIAA1143, FZD3, IRX2, PSTK, DRC8, BRK1, EEF1G, TMEM208, NUDT6, AKR1C3, MOB1B, CYB5A, CRYZ, NBAS, ANAPC11, AIFM1, HADH, YWHAB, CAPN8,
GPAM, RETREG2, PTDSS2, ARIH1, ZNF264, KLHL12, HDLBP, ATP6V1H, SELENOH, PAFAH2, CENPW, SNAP23, GOLM1, BECN1, UQCRB, CBX6, PHPT1, C2orf42, SAP30, SLC41A3, BNIP3L, MBOAT2, FIG4, ATP1A1, TRAPPC11

Study: GSE47962
Link: http://www.ncbi.nlm.nih.gov/geo/query/acc.cgi?acc=GSE47962
